Gene set: CRCGN008_HEPG2_24H:H19
Species: Homo sapiens
Database: Harmonizome dataset Carcinogenome Chemical Perturbation Carcinogenicity Signatures
Description: (2's,6r,7r,z)-7-hydroxy-3',6,7,14-tetramethyl-2,9-dioxa-14-azaspiro[bicyclo[9.5.1]heptadec[11]ene-4,2'-oxirane]-3,8,17-trione 19.93 um perturbation at 24 h in HEPG2 (Carcinogenome)
Set type: small molecule perturbation
Association: gene-small molecule perturbation associations by differential expression of gene following small molecule perturbation
Measurement: gene expression by L1000 assay

Increased expression (25):
CHN1, MLLT11, PPARG, NOSIP, NOL3, CCL2, KCNK1, MAP7, APBB2, SCRN1, SOCS2, GPATCH8, GPER1, TBP, KIF20A, GNAI1, CHAC1, PSMB8, TXNL4B, MAST2, BPHL, ADAT1, STXBP2, NETO2, PLPPR4

Decreased expression (28):
ADI1, RPIA, ZMIZ1, CCNB2, CDC20, LDHD, SLC35F2, TCTN1, ST6GALNAC2, DDX3Y, FASTKD5, TARBP1, CASP7, SLC7A5, HSPA8, CDC25B, WASHC4, TLCD3A, CCNB1, CD58, PDHX, DTX2, TM9SF2, DNAJB6, ACP3,
BMP4, RBM34, NMI
